Organism: Homo sapiens
Source: CM4AI KOLF21J CRISPRi Gene Perturbation Atlas, Harmonizome

Up-regulated genes (210):
ADGRG3 AKNAD1 ALOXE3 APOC2 AQP7 ART1 ASIP BEX2 BLOC1S1 BMP5 BRINP3 C11orf91 C3orf85 C4BPA CABP7 CAPS CARNS1 CCDC73 CCL3L3 CCL5 CCNA2 CD33 CDCA2 CFAP47 CHAF1B
CHRM1 CHST7 CHTF8 CLDN22 CLEC18B COX6A2 CPA5 CSTL1 CTBS CTRC CX3CR1 CYP2C9 DAAM1 DDX55 DGUOK DLK2 DMRTC2 DTYMK ELAVL4 ELOVL5 ENPP6 FBXO4 FFAR4 FGFBP1 FGL2
FKBP1C FNTA FOXM1 FOXN4 FZD1 GADD45A GAGE10 GEMIN5 GJB6 GOLGA8H GPRC6A H2BC12L HCRTR2 HERC1 HMGB4 HNF4A HRH1 HTRA4 IFIT1B IFITM10 IL22RA1 IMPDH1 INHBA ITGA8 KBTBD6
KCNA5 KCNA7 KCNC2 KCNG2 KCNK7 KHDC1 KLLN LAMB4 LIF LIMS3 LMX1A LOC122539214 LRFN1 MAD2L2 MAGEB17 MAMLD1 MARVELD3 MECR MEP1A MEPCE METTL5 MINDY4 MOBP MPZ MS4A1
MT1A MYO16 MYOM3 NCCRP1 NIPSNAP3B NKX2-6 NLRP8 NPR3 NXPE2 OR11A1 OR2AG1 OR51B5 OR51I2 OSR2 P2RY13 PAGE2B PAX7 PCDHA7 PCDHGB4 PEAK3 PEAR1 PHKA2 PIGZ PLA2G5 PLCXD3
PLXNB3 PNLIPRP1 POU2F2 PPM1G PRDM12 PRR29 PSMF1 PVRIG RAB44 RAPGEF2 RECQL4 REN RETREG2 RIIAD1 RLN3 RNF113B RPF2 RPS6KB2 RTL5 S100G SAA2 SERPINB2 SERPINB3 SERTAD3 SH2D7
SIDT1 SKA3 SLC10A5 SLC16A8 SLC25A45 SLC28A2 SLC34A1 SLC36A3 SLC38A11 SLC4A1 SMIM22 SMPX SNTN SP9 SPAAR SPACA5 SPINK6 SPMIP1 SPNS3 SSC5D SSR1 ST6GALNAC1 ST6GALNAC2 STH TAC4
TBC1D8 TCEA3 TEKTL1 TEX52 TFR2 TLR4 TMA16 TMEM184A TMEM235 TMEM88 TMPRSS11F TNFSF10 TNFSF4 TRIML1 TRPV5 TSSK4 TTC24 TTR TUBAL3 TUBB1 UBE2U UCP1 USP46 UTS2R WFDC6
ZFYVE26 ZG16 ZG16B ZMAT2 ZNF133 ZNF169 ZNF366 ZNF593OS ZNF658 ZNF774

Silenced gene: DCANP1
